Gene set: ST-638
Species: Homo sapiens
Database: Enrichr library LINCS L1000 Chem Pert Consensus Sigs
Set type: genes differentially expressed after treatment with a drug or compound
Resource: https://maayanlab.cloud/sigcom-lincs/#/Download

Up-regulated or higher (247):
BPI, CKAP4, FAM111A, TACC1, MT1M, SH3YL1, CLEC11A, CD40, CTPS1, STEAP3, ELF3, IL1R1, GMPR, SLC3A1, GLDC, LAMA5, VTN, PTDSS1, MT1HL1, CYBB, SCGB2A1, MME, ENAH, WDR3, NCAPD3,
FSD1, CCL20, CDC20, SSPN, HABP2, ELANE, SCGB1D2, CFB, STUB1, GRAMD1C, PROM1, CHI3L1, HGD, APMAP, MPRIP, TSNAX, ZBTB18, GRIA2, COL1A2, LRIG1, NNMT, CFD, RARRES1, RRS1, GULP1,
FKBP4, AZU1, SLC20A1, BAZ1A, MSRB1, ABCB1, ZBTB16, LCN2, MNDA, EIF4A3, SF3B2, G0S2, CYP4B1, COL6A2, MAGEA3, TUBGCP3, EPHX1, ENO2, CCDC86, AGTR1, FBLN1, RBKS, MAMLD1, KRT23, NPY,
DIO1, CHAC1, SDC4, MAOB, OVGP1, ESPL1, ALOX5, ZBTB20, MSLN, CCP110, MAPK1IP1L, HBD, WSB1, CRP, BAG5, TUBA1A, TOB1, CLGN, TACSTD2, CRISP3, NOP2, PPL, MT1E, TPCN1, PSMB8,
COG2, SOX9, CARS2, LSM5, KCNK3, KRT15, NOTCH2, MICALL2, KAZN, TAP1, ASB13, RPIA, DEFB1, OLFM4, PNMA1, RAN, LDOC1, ESYT1, COL6A1, FGFR2, MANSC1, LTBP3, PTP4A2, SLC1A1, MMP7,
EXOSC4, SLC38A2, PRSS3, TPPP3, AFP, PRRC2C, PRUNE2, CTSG, LGALS3, RTN3, LY75, WFDC2, MAT2A, SRSF7, AHSG, RPL10, CSTA, SCPEP1, TMX4, SERPINA1, VTCN1, LACTB2, DEGS1, WASHC4, APOB,
APOH, E2F2, LYST, NAA50, HAL, TMPRSS3, C3, SRPK1, ERLIN1, AFF1, PLPP2, GDF15, SHQ1, SPON1, DCN, LPIN2, SYT17, MS4A3, ANPEP, KRT19, HMGA1, HSPA1A, ASRGL1, CLC, FBXL14,
BCL2L1, MT1F, MUC16, ESR1, APOA2, HSPB8, MITF, SRSF3, CRYZ, FCGR3B, MRPL33, HNMT, LUM, NT5E, ARHGAP29, CYCS, UGT2B28, BIRC3, PCDH9, ALB, ADAMTS1, PRAME, PERP, GCA, DPP4,
SRGN, CDH1, CDCP1, UPF3A, VPS28, DOCK9, GOLGA8A, MYO6, AGT, TSPAN4, LAPTM4B, MAGEA6, RAI2, ACSM3, CXCL8, STC2, MSX1, STEAP1, QPCT, SUN1, LBR, UXS1, TSPYL5, PDGFRA, PDZRN3,
CDR2L, MAP1A, UTP14A, APOBEC3B, TFRC, STAR, MYBL1, RESF1, SLC30A1, NBPF10, THAP12, CPM, ACSL1, LGR5, ATP1B3, DNALI1, NUDC, DDX21, SEH1L, LTBP1, RNASE6, ADIRF

Down-regulated or lower (245):
ACAA2, ADAM10, ADM, ADORA2B, AHCYL2, AK4, AKAP13, AKR1B10, AKR1C2, AKR1C3, ALDH1A3, ALDH3A1, ALDH3A2, ANOS1, ANTXR1, AOPEP, AP1S2, AP2B1, ATF7IP, ATG5, ATP6V1D, ATP6V1G1, AUH, BAALC, BACH1,
BAX, BET1, BSG, CA12, CAP2, CAPN6, CASD1, CASP10, CCDC28A, CCN2, CD151, CD36, CD59, CD93, CDK14, CEMIP, CES2, CHEK1, CITED2, CLEC2B, CLIC3, COL4A2, COL4A6, COXFA4L2, CPNE1,
CRABP1, CRABP2, CTTN, CUX1, CYP27B1, CYP51A1, DCHS1, DDI2, DHRS3, DHX40, DIO2, DKK1, DNAJB9, DNAJC12, DUOX2, DUSP2, EAPP, ELP1, ETFA, ETHE1, F3, FABP4, FABP7, FAM169A, FBN2,
FBXL7, FBXO11, FGFBP1, FKBP11, FNDC3B, GABRA5, GATA6, GM2A, GPRC5A, HACD1, HACD3, HBP1, HDDC2, HDGFL3, HEATR1, HIP1, HK2, HMGCS1, HOPX, HPRT1, HSPA13, ID1, ID3, IFI27, IFITM1,
IFITM3, IFRD2, IL1A, ISG20, ITGA6, ITGB4, KDELR1, KIF20A, KLF4, KLF9, LAMP3, LAMP5, LBH, LDB2, LMO3, LPL, LSM7, MAGED2, MAGT1, MAN2A1, MBP, MDK, MEF2A, MGP, MMP10,
MN1, MPDU1, MPPED2, MRPS12, MRPS2, MSMO1, MTMR11, MZB1, NANS, NAP1L2, NAP1L3, NDNF, NDUFA3, NDUFS3, NDUFS7, NEFM, NLRP2, NOTCH1, NQO2, NR1D2, NR1H2, NR2F1, NRN1, OLFML2A, PAWR,
PBX1, PCP4, PDGFD, PDZD2, PGC, PHACTR2, PIN1, PIP5K1B, PLAT, PLP1, PLPP1, PLSCR3, PLXDC1, PNMA2, POLR3G, POU2AF1, PRDX1, PRKD2, PRMT1, PSMD10, PTCH1, PTGER4, PTGIS, PTGS2, PTHLH,
PTN, PTPRZ1, RAB14, RAB9A, RABAC1, RBP1, RBPMS, RC3H2, RCBTB2, RGS13, RIT1, RNH1, RPS4Y1, S100A2, SASH1, SCAND1, SDC1, SEMA3C, SERPINB2, SET, SIRT3, SKIL, SLC16A1, SLC16A2, SLC38A1,
SLC39A8, SLC3A2, SLC7A11, SMAD3, SMAD5, SMAP1, SPAG7, SPIN1, SPINK5, SPRY1, SRC, ST6GALNAC5, STOM, SUPV3L1, TAF9B, TANK, TCF7L2, TCP11L1, TFF1, THBS4, TLE4, TLK2, TMEFF1, TMEM160, TMEM243,
TMEM255A, TMEM259, TNFRSF17, TNIK, TNS3, TSPAN13, TSPAN31, TTK, TUBB2B, UBE2M, UBXN7, VASH2, VWF, WASL, YEATS4, YIPF5, ZMYM5, ZNF277, ZNF428, ZNF91
